# influenza A_mouse_spleen, 8 days post-infection_GSE57454_microbe:325

Organism: Mus musculus
Source: Enrichr library Microbe Perturbations from GEO
Set type: genes differentially expressed after infection
Resource: http://www.ncbi.nlm.nih.gov/geo/

Up-regulated or higher (326):
Erg28, Arln, 2610524H06Rik, Selenoh, Pclaf, Abr, Actb, Actg1, Adipor1, Ahcyl2, Aif1, Akr1a1, Alox5ap, Anxa1, Anxa2, Anxa5, Ap2m1, Apoe, Arpc1b, Arrb2, Asprv1, Atp5if1, Atp5mf, Atp6v0c, AW112010,
Basp1, Bcl2a1a, Bcl2a1d, Birc5, Bola2, Bub1b, C1qb, C1qc, C3, C5ar1, Cadm1, Calm3, Camp, Cap1, Capns1, Capzb, Ccl5, Ccl6, Ccna2, Ccnb2, Ccr2, Ccr5, Cd226, Cd33, Cd3d,
Cd3e, Cd3g, Cd48, Cd63, Cd68, Cd81, Cd82, Cd8a, Cd8b1, Cdkn3, Cdr2, Cenpe, Cfl1, Chil3, Chmp2a, Chmp4b, Cks1b, Cks2, Clec4d, Clec4e, Clic1, Cops9, Cox4i1, Cox6a1, Creld2,
Crip1, Csf1r, Csf3r, Cst3, Ctla2a, Ctla2b, Ctsb, Ctsd, Cxcl2, Cxcr2, Cxcr3, Dap, Dbi, Dctn6, Dhrs1, Dnajc3, Dstn, Dusp1, Eaf2, Ell2, Entpd1, Etfb, Fcer1g, Fcna, Fkbp2,
Ftl1, Fxyd5, Gapdh, Gda, Glrx, Gm10481, Gm12070, Ubb-ps, Gm5177, Cstdc4, Gm5523, Gm6195, Gm6682, Gm6981, Lilrb4b, Gpr171, Gpr65, Grina, Grn, Gsr, Gzma, Gzmb, H2-T22, H2ac15, H2ac21,
H2ac7, H2az1, H2bc13, H2bc14, H2bc7, H2bc9, H3c10, H3c11, H3c2, H3c3, H3c6, H3c8, H4c1, H4c14, H4c16, H4c2, H4c3, H4c4, H4c9, Hdc, Higd2a, H2ac10, H2ac23, HIST1H2AP, H2bc23,
H2ac18, H2ac19, Hmgb2, Hmox1, Hp, Hpgd, Hprt1, Icos, Id2, Ier3, Ifitm1, Ifitm2, Ifngr1, Igf1, Ighg3, Ighm, Ighv1-26, Ighv1-72, Igk-V1, Igkc, Igkv1-117, Igkv6-15, Igsf6, Il18r1, Il18rap,
Il1b, Il1r2, Il2rb, IL1F9, Iqgap2, Itga4, Itgb1, Itgb2, Itm2b, Jchain, Kif23, Klrc1, Klrd1, Klrg1, Kpna2, Krtcap2, Laptm5, Lck, Lcn2, Lcp2, Leprotl1, Lgals1, Lilrb4a, Litaf, Lman1,
Lmnb1, Lrg1, Ltf, Ly6c1, Ly6a, Lyz2, Manf, Map1lc3b, Mcemp1, Mir692-1, Mki67, Mmp8, Mmp9, Mpo, Mrc1, Ms4a6b, Msrb1, Mybl1, Myc, Myo1f, Mzb1, Ncapg, Ndfip1, Ndufa1, Ndufb6,
Ndufc2, Nfil3, Ngp, Nkg7, Nme2, Nudt4, Il4i1b, Ostc, Pf4, Pgk1, Pglyrp1, Phf5a, Plaat3, Plbd1, Plek, Plk1, Plp2, Pnpla2, Ppbp, Ppp1ca, Prr13, Psma7, Psmb3, Ptgs2, Ptms,
Ptpn22, Pycard, Rab27a, Rab8b, Rac2, Rbm3, Retnlg, Rexo2, Rnf125, Rpa3, Rplp0, Rpn1, Rps10, Rps27l, Rrbp1, Rs5-8s1, Rsu1, S100a10, S100a11, S100a4, S100a6, S100a8, S100a9, Sdhb, Sec61a1,
Sec61b, Selenop, Selplg, Septin9, Serpinb6b, Sh3bgrl3, Sirpa, Slamf7, Slc25a4, Slc40a1, Slfn1, Slpi, Snap23, Snrpd1, Spcs1, Srgn, Ssr2, Ssr3, Ssr4, Stat4, Stk39, Stmn1, Surf4, Tacc3, Tagln2,
Tent5c, Thy1, Tigit, Tipin, Tmem50a, Top2a, Tpx2, Trav12-2, Trem1, Trf, Tuba1b, Tuba1c, Tubb4b, Txn1, Txndc17, Tyrobp, Ube2c, Vamp8, Vcam1, Vps26b, Wfdc17, Wfdc21, Xbp1, Ywhae, Zfp36l2,
Zyx

Down-regulated or lower (274):
Iglc3, 2610005L07Rik, 4632427E13Rik, 6330407A03Rik, 9530009G21Rik, 9930111J21Rik2, Washc4, A430107J10Rik, A630001G21Rik, Afg2a, Ahsp, Akap8, Amy2a4, Amy2a5, Angptl1, Apobec3, Arhgap15, Ash1l, Atad2b, Atf7ip, Atrx, B3gnt5, Bank1, Baz2b, Bcl11a,
Bclaf1, Birc6, Brix1, Brwd1, Btg1, Btla, Cd180, Cd19, Cd2, Cd22, Cd24a, Cd274, Cd37, Cd38, Cd53, Cd55, Cd72, Cd79b, Cdk13, Chd2, Chst3, Clec2i, Clk1, Clk4, Cmah,
Cnot6l, Cop1, Cox20, Cox7a2l, Cpsf6, Cr2, Csde1, Csnk1g3, Csnk2a1, Ctsh, Cul3, Cyb561a3, D130062J21Rik, Ddx17, Ddx5, Ddx6, Dhx15, Dhx9, Dmtf1, Dmxl1, Dnajc7, Dock10, Dusp6, Ebf1, Eif4a2,
Eml4, Erdr1x, Fcer2a, Fchsd2, Fcmr, Fcrl1, Fndc9, Fosb, Foxn3, Foxp1, Fubp1, G530012D18Rik, Gas5, Gatad2b, Gbp9, Gdap10, Gla, Gm10825, H3f5, Gm15455, Gm5431, Gpr18, H2-DMb2, H2-Ob, H60b,
Hba-a1, Hbb-b1, Hhex, Hnrnpa2b1, Hnrnpdl, Hnrnph1, Hnrnph3, Hnrnpu, Hsp90aa1, Hspa8, Hspd1, Hsph1, Ifi203, Ikzf3, Il4ra, Insyn2b, Itsn2, Ivns1abp, Jun, Kcnj13, Kdm5a, Klf2, Klf6, Klhl24, Kmo,
Kmt2a, Kmt2c, Kmt2d, Lbh, Lcor, Lrch3, Luc7l2, Luc7l3, Ly6d, Ly6e, Lyn, Macf1, Malat1, Malt1, Man1a2, Map3k1, Map4k1, Matr3, Mbnl1, Mdm4, Med13, Mef2c, Mir703, Ms4a1, Ms4a4a,
Msn, mt-Co2, Mycbp2, Myo1e, Nipbl, Nktr, Nxf1, Ogt, Orm2, Pan3, Pax5, Pdcd4, Pecam1, Pgap1, Phf20l1, Phip, Phxr4, Pik3ap1, Plk2, Pnisr, Polg2, Prkcd, Prpf4b, Prpf38b, Prrc2c,
Ptbp2, Pten, Ptpn6, Ptprj, Pum2, Ifi209, Ralgps2, Rb1, Rbm25, Rbm26, Rbm39, Rbm5, Rel, Rgs2, Rn4.5s, Rn7sk, Rnase6, Snord3b4, Rock1, Rpl26, Rpl30, Rpl34, Rpl35a, Rps13, Rsrc2,
Samd9l, Satb1, Scaper, Scd1, Serinc3, Serpinb1a, Setd2, Sf3b1, Sfpq, Shisa5, Siglecg, Slc12a6, Smg1, Snapc3, Snora30, Snora31, Snora5c, Snora75, Snord14e, Snord22, Snord47, Snord49b, Snord82, Snx2, Snx5,
Son, Sp100, Srrm2, Srsf1, Srsf10, Srsf2, Srsf5, Srsf7, Ssbp1, St13, Stap1, Strbp, Sub1, Supt20, Swap70, Syk, Tasor, Tbrg3, Tec, Tial1, Tlr1, Tmem87a, Tmod3, Tnfaip3, Tnfrsf13c,
Tpt1, Tra2a, Tra2b, Trim12a, Trim30a, Trim30d, Trim34a, Tug1, Tut4, Uchl4, Uvrag, Wnk1, Xist, Xkrx, Ythdc1, Zc3h11a, Zc3h7a, Zfc3h1, Zfp207, Zfp36, Zfp831, Zmym5, Zfp318, Zup1

Study: GSE57454
